Set: Oxiconazole-1500 mg/kg in Corn Oil-Rat-Liver-5d
Species: Rattus norvegicus
Database: Enrichr library DrugMatrix
Set type: genes differentially expressed in rat or human cells and tissues after a compound
Resource: https://ntp.niehs.nih.gov/drugmatrix/

Up-regulated or higher (291):
Grpel1, Ddhd1, Tgm2, Cpb2, Pgrmc1, Tspan12, C3, C13h1orf115, Mlycd, Acsl1, Prkar2a, Txn1, Sqor, Serping1, Mat1a, S100a9, Tmed2, Asgr2, Rarres2, SULT1C1, Fads1, Lbp, Pcolce, Apoe, Cd74,
Ldhal1, Pnrc1, Nupr1, Ebpl, Pigr, Prdx1, Rnf139, Tgoln2, Fbp1, Hsd17b6, Cdc50a, Stip1, Tmem176a, Cxcl1, Abcb11, Pecr, Pdk1, Upb1, Bsg, Hmox1, Eci3, Atp5mf, Msmo1, Mpnd, Srsf11,
Rdh5, Unc50, Srd5a1, Oaf, Jak3, Tmem97, G3bp2, Mrpl17, Aif1, Scp2, Lrp11, Sec22b, P2ry2, Emc3, Rab38, Sar1b, Selenow, Trir, Ninj1, Psmb2, Asgr1, Alas1, Nherf1, Rps20, Calm2,
Vps29, Fcna, Fasn, Psmb10, Ccl6, Myh9, C1qc, Ndufb8, Kcna2, Uqcrc2, Rab5if, F10, Ppp1r3c, Tmem50a, Dhtkd1, Cyp3a18, Sub1, RGD1564906, RGD1565157, Timm23, Npc2, Ube2b, Lyz2, Nqo1, Cd63,
Srsf5, Slc25a20, Vtn, Cyp1a2, Psma5, Ctla2a, Rpl6, Pck1, Cebpd, UGT1A6, Cyp1a1, Pbld1, Slc19a2, Idi1, Plg, Kdelr2, Gadd45a, Ldlr, Rcl1, Gsap, Klkb1, Fgb, Fh, Sc5d, Lcn2,
Slc27a2, Tnfrsf9, Sod2, Khk, C4bpa, Mbl1, Itih4, Tnfrsf1a, Acss2, Hmgcr, Cltc, Akap4, Fgfr2, Timm8a1, Lrpprc, Cd302, Herc4, Clec4f, Tpt1, Cth, Smpd1, Acad8, Aspg, Adh1c, Cdh1,
Acsl3, Nme2, Tbca, Slc22a7, Nipsnap1, Cyp3a23-3a1, Ssx2ip, Psma6, Arf5, HSD3B, Ccl22, Kmo, Atf3, Mvd, Serpina10, Lurap1l, Pnp, Ppif, Srd5a2, Thada, Lamp1, Cyp2c6, Havcr1, Manf, Ciao2a,
Sult1e1, RGD1565889, Zfp36l1, Atp1b1, Lss, Kat2b, Cyp3a9, Comt, Gnmt, Cox19, Mtch2, Psmc1, Serpina7, Carhsp1, Rida, Prxl2b, CES5, Smim14, Fmo5, Gfer, Mrpl18, Clp1, Mgst1, Pdcd6, Fndc3b,
Pabir1, Adi1, Eif5, Rnd2, Tmem254, Foxa2, Smad5, Akt2, Hp, Eef1b2, Ube2g2, Sorbs1, Slc38a2, Hebp1, Cd14, Serpina3n, Iah1, C1s, Nlrp6, Sult1a1, Sec11c, Clu, Mtarc2, Cops9, Ran,
Fos, Uox, Tsc22d1, C1qb, Tyrobp, Maob, Nudt4, Gtf2b, Gdi2, Sephs2, Cfi, Phb2, Rps10, Tat, Il33, Pdia5, Gsta2, Cyp7a1, Perp, Apoa2, Pdia4, Grhpr, Rab17, C18h18orf32, Nek6,
Pdk4, Orm1, Skap2, Pfdn5, Cyb5a, Plaat3, C2, Shb, Psmb9, Cp, Tm4sf4, S100a16, Psme1, Arhgap8, Stap2, Ets2, Stat3, Abca8a, Mrps28, Gcgr, Pon1, Apcs, Cd36, Ctss, Acta2,
C1qa, A2m, Hspa8, C9, Lamtor2, Mtarc1, Cyb5b, Nrbp2, Lrg1, Retreg1, Icam1, Ldha, C4bpb, Btg2, Net1, Selenop

Down-regulated or lower (309):
Abcb6, Abi1, Acaa1b, Acaa2, Acadl, Acadm, Acads, Acadvl, Acat1, Acp2, Acsl4, Acy1, Adora3, Ahcy, Aifm1, Akr1a1, Akr1c14, Akr1d1, Akr7a3, Alad, Alas2, Alb, Alcam, Aldh3a2, Amfr,
Anapc11, Ang, Anxa1, Apoa1, Apoa5, Apoc1, Arhgef19, As3mt, Asic3, Atp5f1a, Atp5f1d, Atp5mc1, Atp5mc3, Atp5po, Avpr1a, Azgp1, Baat, Bckdhb, Bnip3l, Bola1, Btf3, Ca3, Calm3, Cavin3, Cdip1,
Cela1, Ces1c, Chrna1, Cisd1, Cldn3, Clpx, Cmbl, Cmpk1, Copb2, Cope, Cops4, Copz1, Cox18, Cox5a, Cox7b, Cpa1, Cpn1, Cpt2, Creg1, Crot, Csad, Ctdsp1, Cxcl12, Cycs, Cyp17a1,
Cyp2a2, Cyp2c11, Cyp2e1, Cyp2f4, Cyp4f6, Cyp51, Dab2ip, Ddc, Decr1, Dgat2, Dhrs1, Diaph1, Dio1, Dnase1l3, Dpp4, Dpys, Dus1l, Ebp, Echs1, Eef2, Ehhadh, Eif2s1, Eif4a1, Eif4e2, Emc6,
Enpp2, Ephx1, Etfb, Fabp1, Fabp7, Fads2, Fahd2a, Fcf1, Fetub, Flna, Fmo1, Ftcd, Fth1, Furin, Fyttd1, G6pc1, Gabarap, Gamt, Gars1, Gbe1, Gc, Gck, Gclc, Gclm, Gfm1,
Glod5, Glul, Glyatl2, Gnb1, Gspt1, Gstm1, Gsta3, Guk1, H1f0, Haao, Hacl1, Hadh, Hadhb, Hmg20b, Hmga2, Hmgb2, Hmgcs1, Hrg, Hsd17b10, Hsd17b2, Hspe1, Ibsp, Id3, Immt, Inhbe, Isca2,
Itih3, Ivd, Kdelr1, Lcat, Lhpp, Lipc, Lman1, LOC100125365, LOC679725, Macrod1, Man2c1, Map2k5, Mesd, Mgmt, Mif, Mpp1, Mrfap1, Mrpl28, Mrps16, Mrps24, Mrps25, Msrb1, Napa, Naxd, Ndufa10l1,
Ndufa3, Ndufa5, Ndufb10, Ndufb5, Ndufs7, Ndufv2, Nfe2l2, Nfib, Nit2, Nlgn2, Nme1, Nme3, Notch2, Nptxr, Nr1h4, Nrep, Nsdhl, Nudt16l1, Os9, Osgin1, Otc, Pah, Pcca, Pccb, Pebp1,
Pemt, Pgam1, Pgk1, Pgls, Phlda3, Pitpnb, Pkdcc, Plcg1, Plpp3, Pmpca, Pole4, Popdc2, Ppa1, Ppp1cb, Prdx2, Prdx4, Prg2, Prodh2, Prph, Psmb3, Psmb7, Psmc2, Psmc4, Psmd2, Psmd5,
Ptgis, Ptgr1, Puf60, Pxmp4, Qprt, Rab29, Rbp1, Rcbtb2, Retsat, Rexo2, RGD1561181, Rnase4, Rpl10, Rpl10a, Rpl12, Rpl29, Rpl32, Rpl39, Rps11, Rps15, Rps17, Rps19, Rps6, Rpsa, RT1-Da,
Samm50, Scarb1, Sdhb, Selenbp1, Serf2, Serpina3c, Serpina3m, Serpind1, Sert1, Shmt2, Slc10a1, Slc22a18, Slc25a30, Slc39a4, Slc6a13, Slc7a9, Slco2b1, Snrnp25, Sparc, Spcs3, Spp2, Stac3, Stat2, Stmn1, Stmp1,
Suclg1, Sult2a1, Swi5, Sypl1, Tacr1, Tcp1, Tent2, Timm13, Tln1, Tln2, Tmed10, Tmed7, Tmem147, Tmem14c, Tmem205, Tmem223, Tmpo, Tnfaip1, Trappc1, Tsku, Tst, Tubb4b, Ubl4a, Ugt2b15, Urod,
Use1, Vdac2, Vkorc1, Wbp1l, Wbp2, Wfdc2, Xpo7, Zfand6
